Organism: Homo sapiens
Source: Harmonizome dataset Carcinogenome Chemical Perturbation Carcinogenicity Signatures
Set type: small molecule perturbation
Association: gene-small molecule perturbation associations by differential expression of gene following small molecule perturbation
Measurement: gene expression by L1000 assay

Increased expression (61):
- P4HTM (prolyl 4-hydroxylase, transmembrane)
- ABCC5 (ATP binding cassette subfamily C member 5)
- PPARG (peroxisome proliferator activated receptor gamma)
- STIMATE (STIM activating enhancer)
- GATA3 (GATA binding protein 3)
- TIAM1 (TIAM Rac1 associated GEF 1)
- NOSIP (nitric oxide synthase interacting protein)
- NUDT9 (nudix hydrolase 9)
- NR1H2 (nuclear receptor subfamily 1 group H member 2)
- CBR3 (carbonyl reductase 3)
- GNAI1 (G protein subunit alpha i1)
- ST3GAL5 (ST3 beta-galactoside alpha-2,3-sialyltransferase 5)
- E2F2 (E2F transcription factor 2)
- CHN1 (chimerin 1)
- PLS1 (plastin 1)
- PPP1R13B (protein phosphatase 1 regulatory subunit 13B)
- CIAO3 (cytosolic iron-sulfur assembly component 3)
- NOTCH1 (notch receptor 1)
- RRS1 (regulator of ribosome synthesis 1)
- VGLL4 (vestigial like family member 4)
- PLSCR1 (phospholipid scramblase 1)
- ADGRE5 (adhesion G protein-coupled receptor E5)
- TATDN2 (TatD DNase domain containing 2)
- ATG7 (autophagy related 7)
- PFKL (phosphofructokinase, liver type)
- ADGRG1 (adhesion G protein-coupled receptor G1)
- DCUN1D4 (defective in cullin neddylation 1 domain containing 4)
- CCNF (cyclin F)
- STXBP1 (syntaxin binding protein 1)
- MCM3 (minichromosome maintenance complex component 3)
- DNMT3A (DNA methyltransferase 3 alpha)
- ABHD6 (abhydrolase domain containing 6, acylglycerol lipase)
- CYCS (cytochrome c, somatic)
- ABHD4 (abhydrolase domain containing 4, N-acyl phospholipase B)
- GCLC (glutamate-cysteine ligase catalytic subunit)
- ACOX1 (acyl-CoA oxidase 1)
- AP2M1 (adaptor related protein complex 2 subunit mu 1)
- SLC30A10 (solute carrier family 30 member 10)
- MACROH2A2 (macroH2A.2 histone)
- CASP2 (caspase 2)
- KCNK1 (potassium two pore domain channel subfamily K member 1)
- PLSCR3 (phospholipid scramblase 3)
- ACOT8 (acyl-CoA thioesterase 8)
- KDM5A (lysine demethylase 5A)
- PIK3R2 (phosphoinositide-3-kinase regulatory subunit 2)
- DNAL4 (dynein axonemal light chain 4)
- NAGA (alpha-N-acetylgalactosaminidase)
- MYC (MYC proto-oncogene, bHLH transcription factor)
- HSPA1A (heat shock protein family A (Hsp70) member 1A)
- GET3 (guided entry of tail-anchored proteins factor 3, ATPase)
- THOC6 (THO complex subunit 6)
- TOR3A (torsin family 3 member A)
- PEX11A (peroxisomal biogenesis factor 11 alpha)
- SULT1E1 (sulfotransferase family 1E member 1)
- FZD7 (frizzled class receptor 7)
- RIPK1 (receptor interacting serine/threonine kinase 1)
- POLR2D (RNA polymerase II subunit D)
- RFNG (RFNG O-fucosylpeptide 3-beta-N-acetylglucosaminyltransferase)
- TACO1 (translational activator of cytochrome c oxidase I)
- DCAF11 (DDB1 and CUL4 associated factor 11)
- SERPINI1 (serpin family I member 1)

Decreased expression (59):
- LDHD (lactate dehydrogenase D)
- IARS2 (isoleucyl-tRNA synthetase 2, mitochondrial)
- PCNA (proliferating cell nuclear antigen)
- ZDHHC6 (zDHHC palmitoyltransferase 6)
- SLC7A5 (solute carrier family 7 member 5)
- TARBP1 (tRNA guanosine 2 -O-methyltransferase TARBP1)
- ADI1 (acireductone dioxygenase 1)
- KDM3A (lysine demethylase 3A)
- DUSP6 (dual specificity phosphatase 6)
- DNM1L (dynamin 1L)
- TLCD3A (TLC domain containing 3A)
- THAP11 (THAP domain containing 11)
- TUBB6 (tubulin beta 6 class V)
- POLR2I (RNA polymerase II subunit I)
- MRPS2 (mitochondrial ribosomal protein S2)
- ITGB1BP1 (integrin subunit beta 1 binding protein 1)
- CD320 (CD320 molecule)
- HSD17B11 (hydroxysteroid 17-beta dehydrogenase 11)
- TRIB3 (tribbles pseudokinase 3)
- ZNF586 (zinc finger protein 586)
- NGRN (neugrin, neurite outgrowth associated)
- TM9SF3 (transmembrane 9 superfamily member 3)
- LSM5 (LSM5 homolog, U6 small nuclear RNA and mRNA degradation associated)
- CNDP2 (carnosine dipeptidase 2)
- TIMM9 (translocase of inner mitochondrial membrane 9)
- RBM34 (RNA binding motif protein 34)
- PPP2R5E (protein phosphatase 2 regulatory subunit B'epsilon)
- CHIC2 (cysteine rich hydrophobic domain 2)
- COPB1 (coat protein complex I subunit beta 1)
- LYPLA1 (lysophospholipase 1)
- ACAA1 (acetyl-CoA acyltransferase 1)
- INSIG1 (insulin induced gene 1)
- HSPB1 (heat shock protein family B (small) member 1)
- HEATR1 (HEAT repeat containing 1)
- MAPK13 (mitogen-activated protein kinase 13)
- FHOD1 (formin homology 2 domain containing 1)
- CCT6A (chaperonin containing TCP1 subunit 6A)
- VAT1 (vesicle amine transport 1)
- SNRPE (small nuclear ribonucleoprotein polypeptide E)
- LAMTOR5 (late endosomal/lysosomal adaptor, MAPK and MTOR activator 5)
- ETFA (electron transfer flavoprotein subunit alpha)
- RPN1 (ribophorin I)
- GOLGA8F (golgin A8 family member F)
- IDH1 (isocitrate dehydrogenase (NADP(+)) 1)
- MRGBP (MRG domain binding protein)
- FAIM (Fas apoptotic inhibitory molecule)
- ACTMAP (actin maturation protease)
- PDCD5 (programmed cell death 5)
- NEK7 (NIMA related kinase 7)
- EIF3M (eukaryotic translation initiation factor 3 subunit M)
- LOC124907782 (dual specificity protein phosphatase 22)
- PLEKHJ1 (pleckstrin homology domain containing J1)
- PPM1A (protein phosphatase, Mg2+/Mn2+ dependent 1A)
- ATP6V1D (ATPase H+ transporting V1 subunit D)
- TLE1 (TLE family member 1, transcriptional corepressor)
- PAXIP1 (PAX interacting protein 1)
- CHEK1 (checkpoint kinase 1)
- RAI1 (retinoic acid induced 1)
- RNF11 (ring finger protein 11)

Gene list: CRCGN014_HEPG2_24H:D20
9-ethyl-9h-carbazol-3-amine hydrochloride 20.26 um perturbation at 24 h in HEPG2 (Carcinogenome)
